SA-1459187
Homo sapiens, Enrichr library LINCS L1000 Chem Pert Consensus Sigs

Set type: genes differentially expressed after treatment with a drug or compound
Resource: https://maayanlab.cloud/sigcom-lincs/#/Download

Up-regulated or higher (248):
ZNF331, PPARGC1A, SLC43A3, JAM3, FXYD2, ARMCX2, MAOB, ACTA2, KIF14, OGT, PRRX1, RBBP4, CAPRIN1, IGFBP2, ESM1, TNFSF10, SLIT2, SLC12A2, HSD11B2, SCML1, EIF2S3, IFITM3, CYBRD1, NFAT5, TMOD3,
CA2, PRPF4, TMSB15A, MYO5C, IFITM2, GOLM1, ENPP2, PRIM2, RARRES1, UBA6, EXPH5, YAP1, PDP1, SRSF1, ITGBL1, ZNF124, PSMD5, DOK5, LSM12, HSPA9, STT3A, TMEM259, FOLR1, RASSF2, MECOM,
TBL1XR1, KRT14, DDAH2, OXA1L, EHD4, IFI27, HMGCS2, CLU, CHEK1, HIPK3, RIOX2, CDK4, MYO1D, IRX5, GALNT6, PCCA, MT1E, KIT, LAMA4, VASP, FABP1, E2F8, AP3S1, APH1A, S100A7,
CRYAB, SLC16A1, CXCL10, LTBP2, TCP1, F2RL1, DCXR, FBN1, EMX2, PTGIS, RDX, GATM, REEP5, PTPRB, ESD, MT1HL1, DKK1, EIF4G1, DPYD, TRIM22, PLEKHM1, EIF5A, RRS1, PDCD4, UCHL1,
ADAMTS5, MT1G, COMP, DCLK1, ICAM1, ACTB, GSN, KLHL21, MYO1B, RCAN2, CYB5B, ZBTB20, ACSL3, PEX3, LRP5, ADIRF, KCNJ2, YES1, MAB21L1, SPRR2B, ITGA6, CALR, COX7A1, CXADR, MT2A,
KCTD12, CFTR, AUTS2, KCTD14, FTO, PSMB3, SLC26A3, WSB1, SCNN1A, CALHM2, CLIC4, EML4, CYP27B1, OSMR, HNRNPA0, HOXC6, ALCAM, PIP, PCK1, ASPM, CEP55, JCAD, COBLL1, CFI, EFHD1,
HAPLN1, CALCRL, PAPSS2, MUC1, PGC, LMNB1, PON3, GAB2, SHCBP1, SOX9, HOXC10, EPHB3, REEP1, APOLD1, HNRNPL, TPM2, IVNS1ABP, PXDN, CNN3, CASP2, MN1, AGPAT5, TPM4, CAPG, HIP1,
COL3A1, EXOC5, POSTN, GBP2, HLTF, SPTBN1, HDGFL3, EMCN, DMBT1, CD47, WDR76, MRPL11, GIMAP6, WFDC2, STK38L, FGFR1, NFKB2, ACOX2, CD93, MSX1, BRIP1, SCARA3, GLUL, CTNND1, CYBB,
GLUD2, ID4, KCTD5, PIP4K2B, SPIN1, SMC1A, MGP, EPAS1, CD200, LOX, RPIA, NUDT4, VTCN1, AQP1, CALCOCO2, TLR4, CYFIP1, UTRN, MT1H, CHI3L1, DNA2, COL1A2, PSMD11, SST, TMEM47,
PDGFD, RNASET2, WIF1, IFITM1, GASK1B, ASF1B, GIMAP4, CLDND1, GPRC5B, TMEM204, CTTN, MSN, AURKB, TNFSF13, CHKA, PDE4B, SCGB1D2, ATAD2, TSPAN6, MAB21L2, TFCP2, ATP9A, SULF1

Down-regulated or lower (244):
A2M, ABCA1, ABCC3, ABHD4, ADCY2, ADM, AFP, AKAP7, AKR1B1, AKR1B10, AKR1C1, AKR1C2, AKR1C3, ALOX5, ALOX5AP, AMMECR1, AP2A2, AQP3, ASB13, BASP1, BEX1, BPI, BRD4, BTBD3, BTG1,
BTG2, BUD31, C3, CAMK2B, CAMK2N1, CAMKK2, CAMP, CAPRIN2, CCL5, CCN1, CD2, CD38, CD52, CD8A, CDC25B, CDKN1B, CEACAM8, CELSR2, CENPU, CHFR, CLC, CLEC2B, CLEC7A, CLGN, COL4A5,
CPA3, CREM, CRISP3, CRY1, CST7, CXCL1, CXCL13, CXCL3, CXCL8, CYBA, CYP4B1, DCT, DDAH1, DDIT3, DDIT4, DDX3Y, DEFA4, DENND1B, DHRS9, DLK1, DNAJB9, DNAJC12, DNMT1, DPY19L1, EAF2,
EIF1AY, EPHX1, EPN2, F13A1, FBN2, FCGR3B, FCN1, FGFR3, FGG, FKBP11, FTH1, G0S2, GABBR1, GADD45A, GDF15, GNG11, GNLY, GPATCH8, GPC1, GPM6B, GREB1, GRIA2, GULP1, GZMA, GZMB,
GZMH, GZMK, HMOX1, HOMER3, HPGD, HSPA13, HSPA1A, HTATIP2, IER5, IGFBP4, IL10RA, IL2RB, IL7R, INAVA, IRS2, ISG20, ITGAE, JAG1, JMJD6, KAZN, KCNK12, KCNK3, KCNN2, KDM5D, KLF10,
KLRK1, KRT19, KYNU, LAMA5, LAMB1, LAMB3, LCK, LEF1, LGMN, LPCAT1, LSR, LXN, MAF, MAP3K5, MARCKS, MCOLN1, MEIS1, MGLL, MICALL2, MITF, MLPH, MRPS16, MSMB, MTCL1, MTO1,
MYBL1, MYO5A, NAMPT, NCOR2, NDFIP1, NEFH, NELL2, NETO2, NMRK1, NPAS2, NPY1R, NRCAM, NUAK1, NXN, OGFRL1, OLFM1, OPN3, P2RX5, P3H2, PARP8, PAX5, PELO, PHLDA2, PIK3CB, PIK3IP1,
PIR, PLGRKT, PLTP, POU2AF1, PPBP, PRAME, PRKAR2B, PRSS21, PSAP, PSD3, PSMD10, PTPRM, QPCT, RAB5IF, RAMP1, RASGRP1, RGS10, RND3, ROBO1, RPS4Y1, S100A12, S100A8, S100A9, S100P, SACM1L,
SAT1, SCG5, SEC24A, SELENOP, SERPINA1, SERPINB5, SERPINE2, SETD2, SLC24A3, SLC2A1, SLC7A11, SLPI, SQOR, STUB1, TATDN2, TBX3, TCEA2, TCL1A, TCN1, TES, TGFA, TGFBI, TGM2, THBS1, TIPARP,
TMEM158, TMEM45A, TMEM59, TNFAIP8, TOB1, TRIB2, TSPAN13, TUBB2A, TXNDC9, UPP1, VEGFA, VLDLR, VOPP1, VPREB3, WEE1, WFDC1, WNT5A, XCL1, ZSWIM8
